Melanomas Treated Braf Inhibitor GSE161430 2
Mus musculus, Enrichr library RNAseq Automatic GEO Signatures Mouse

Study: GSE161430
Set type: genes differentially expressed between conditions of a GEO RNA-seq study

Up-regulated or higher (250):
Pcdh12 Tcp11l1 Pnpt1 Hoxa1 Vash1 Ralgapa2 Magi1 Dll4 Tnfsf13b Fndc4 Col15a1 N4bp3 Polr1a Rbsn Fam167a Znrf2 Pdzd4 Zfp9 Plekhh1 Chchd4 Paip2b Plxnd1 Grm7 Fgfr1op2 Tasor2
Plxna1 Plau Mdn1 Ankrd26 Gpr31b Ptcd3 Farsb Samd14 Timcc Ptp4a3 Arhgef26 Bet1 Smyd5 Nrarp Pot1a Chrnb1 Itga1 Pdlim7 Pax6 Ints13 Gm2619 Notch4 Cnot4 Met Dcp2
Arhgef5 Grid1 Il33 Bcl2l13 Ass1 Gm1980 Mkrn2 Hoxa5 Trnt1 Inpp4b Gpr85 Ntn4 Tmem209 Gjc1 Trp53i11 Parp11 Nop2 Pole4 Endod1 Clip2 Chst2 Gm13230 Begain Suclg2 Fam3c
Bms1 Smg6 Lpcat3 Atg9b Cmas Cald1 Klra2 Luzp1 Ruvbl1 Apol9a Smo Plxdc1 Ppp1r3b Txnrd3 Cd93 Sting1 Dhx33 Pbp2 Nrxn1 Copg2 Cd276 Mcam Cbx3 Spock3 Ccl11
Tnpo3 Zfp638 Alms1 Skap2 Klhl42 Zfp746 Ankrd66 Mindy4 Rtkn Rpia 5730596B20Rik Dok6 Pyurf Ift122 Nt5c3 Gpihbp1 Phc1 Acsl6 Dusp11 Tlr12 Hnrnpf Wbp11 Mrpl19 Rasal2 Pcbp1
Ddx47 Spats2 Cnksr2 Ggct Hes1 Cct7 Slamf9 Tmcc1 Rhno1 Slc20a1 Slc6a8 Pakap Lsm8 Hoxa2 Clstn3 Kcnq1 Pmepa1 Csprs Cd72 D630045J12Rik Tll1 Bglap2 Dnaaf9 Tnr Lgr6
Rybp Tarbp1 Wnt5a Mest Sox10 Eogt Mycn Hdhd5 Cbl Trpv3 Fgf11 Atosa Hoxa6 St7 Lsm3 Raf1 Polb Immt Morc4 Itpr1 Caprin2 Cul1 Qtrt2 Naalad2 Gng11
Pcyt1b Zc3hav1l Gjb3 Smarcad1 Inava Gcfc2 Mrps35 Piezo2 Wnk1 Thumpd3 Pik3cb Apold1 Arhgap42 Gvin1 Ext1 Ppfibp1 Prdm5 Nefl Cep41 Serbp1 Bricd5 Tomm70a Sh3gl3 9330132A10Rik Agap2
Zfp275 Smim10l1 Dysf Fkbp4 Pdgfb Fkbp14 Abcc9 Tspan9 Trim24 Chd5 Syde1 Cldn12 Fam234b Pcdhb14 Isy1 Lipg Ezh2 Gpr149 Nid2 Mogs Gemin5 Adamts4 Ppid Apln Jam3
Nppc Ssbp1 Tmem47 Hoxa3 Pik3r3 Ptprn2 Opn3 Pax5 Plekhb1 Ms4a4d Rbm28 Rasgrp3 Gars1 Cpa1 Htr2a Akap12 Ndufb2 Samd9l Paqr8 Arhgap29 Nox4 Igfbp3 Eif2ak3 Mpzl1 Ildr2

Down-regulated or lower (250):
Vps51, Ak3, Lipa, St3gal2, Chrdl1, Ssbp2, Mamdc2, Pgrmc1, Zfpl1, Sned1, Ehd2, Tasp1, 2310030G06Rik, Uap1l1, Tmem164, Gsn, Dcn, Anpep, Per2, Ddit4, Cdc42ep2, Sgce, Cpe, Prmt2ip, Tle2,
Satb1, Mvp, Pmp22, Cobll1, Gm9843, Ecm1, Ppp1r12b, Cav1, Agt, P3h2, Scara5, Bfsp1, Wdr72, Cyth3, Tspan5, Nfatc4, S100a10, Tns1, Pgbd5, Dusp1, Scara3, Sun2, Galns, Ogdh, Ccs,
Gzme, Cyp26b1, Id1, Igfbp6, Phactr1, Tgm2, C2, Wbp1l, Itgb7, Gzmd, Lrrc8d, Slc45a3, Dsc2, Ecrg4, Selenbp1, Tdrd9, Arl4a, Mamstr, Smg9, Ldb1, Sfxn3, Prf1, Crat, Ugt1a6a, Cdh23,
Echdc2, Pter, Fgf10, Bad, S100a4, Krt12, Ftl1, Crabp1, Ahr, Ccn3, Vim, Ccdc141, Lmo7, Lgals3, Pam, Mlph, Tmem100, Bcl9l, Atg2a, Adamts1, Sorbs3, Baiap2, Lamb2, Ypel4, Gas7,
Pdzd7, P2rx6, Hspb6, Col6a1, Timp2, Ntn1, Dmpk, Ackr2, Eid1, Mmp2, Adamtsl4, Lratd1, Akr1c14, Dnm1, Col4a6, Gm16867, A4galt, Hspb7, mt-Nd1, Pcolce2, Gpx1, Net1, Klhl30, Ephb2, Ifitm2,
Thbs2, Itgbl1, Parp3, Mid1, Clip4, Ccn5, Gzmg, Tpsg1, Gdpd2, Wnt5b, Fibp, Sv2c, Dkk2, Col3a1, Cd47, Snta1, Tmsb15a, Man1c1, Cat, Stx4a, Nfatc2, Stat5b, Cd82, 2310022B05Rik, Mustn1,
LHFP, Acadm, Pax9, Klhl40, H2-M2, Nudt13, C1ql3, Eva1b, Cuedc2, Glud1, Sync, Gzmf, Cd55, Cpne8, Clstn1, Bend7, Nfia, Ninj1, Capn1, Fam178b, Camk1d, Nr4a3, Peli3, Mtss2, Apol7c,
Pcolce, Eva1c, Loxl4, Ttyh3, Cyp7b1, R3hcc1, Auh, Tspan7, Il20ra, Cpt1a, Cp, Tmem63a, Lgalsl, Sgms1, Gpnmb, Mgst3, Loxl2, Camk2a, Eno3, Aplp2, Aox3, Clmp, Pitpnm1, Prcp, Adgrg2,
Serpinb6a, P4ha3, Adamts2, Hrc, Use1, Blvrb, Abhd4, Cobl, Bend6, Krt4, Sgcg, Mrgprf, Myog, Eya1, Itga10, Cavin3, Aox1, Ndufv1, Kitl, Id2, Lpar1, Lzts2, Ssc5d, Mturn, Insl6,
Ca4, Il16, Xdh, Sord, Fn1, Ralgds, Tspan15, Sh3bgrl3, Fcrl6, Peli2, Tst, Mup11, Ctsg, Porcn, Urod, Agpat4, Rnh1, Mt2, Nudt22, Mterf4, Hexim1, Gm9922, Anxa1, Tnfaip3, Camk2d
